Set: BRD-K80348542_-666_MCF7_6.0_h_10.0_um
Species: Homo sapiens
Database: Harmonizome dataset LINCS L1000 CMAP Signatures of Differentially Expressed Genes for Small Molecules
Set type: small molecule perturbation
Association: gene-small molecule associations by differential expression of gene following small molecule perturbation
Measurement: gene expression by L1000 assay

Increased expression (140):
BCAM, RNF167, SLC5A6, 1060P11.3, SUPT7L, TUFT1, ID2, CEBPZ, RSRC2, NINJ1, CYP1A1, CNOT4, DDX42, DUSP1, SFTPB, IER2, TOGARAM1, METTL17, SPOCK2, RFTN1, CLK4, ZNF140, H2BC9, BHLHE41, ZHX2,
ATF3, ALDH2, MAFF, ID1, SMIM7, HOPX, EFNA1, H2BC8, CGRRF1, COL9A3, CYP1B1, ZMYM2, AKAP8L, KDM3A, KMO, PRKRIP1, NAA16, FNTA, ZCCHC8, SAMD4A, H4C8, H2AC6, ZFP36, ABCC3, IER5,
KLF10, DUSP6, KYNU, DDIT4, NFKBIA, SFTPA2, GADD45B, UPF3B, RELB, SOX4, TNFRSF12A, ICAM1, TBX2, TNFAIP2, TXNIP, DIABLO, IRF1, HP, LTF, PTBP2, TERF2IP, CXCL8, TLK2, SLC2A6, KHDRBS1,
DDIT3, PDZK1IP1, RHOB, CROCCP2, IER3, CCN1, TNFAIP3, THUMPD2, H2BC7, IKBKE, PRPF3, ADM, H2BC6, BCAS3, H2BC4, H2BC12L, MX2, TBL2, IFRD1, CCL2, SOX9, TMPRSS3, SYNGR3, CDKN2AIP, DEPP1,
TCIM, H3-3B, VCPKMT, CCNL1, PSPC1, TIPARP, BST2, CRISPLD2, ATP1B1, OAS1, ATAD2B, RIOK3, LPIN2, APPBP2, JUN, PTGDS, STX1A, H1-2, ICAM2, JMJD6, BIRC3, KRCC1, COG4, BCL3, MOAP1,
SCYL3, CLU, PPFIBP2, SRSF7, HES1, KCTD5, H2BC5, NOTCH2NLA, TSC22D3, GEM, GCH1, CALML5, RCOR3, PPM1D, JUNB

Decreased expression (122):
BEX4, IGF1R, ARPP19, MSMO1, CCNG1, MRPL11, HNRNPA0, PCK1, GREM1, PRSS23, MFAP5, SNN, MPZL2, WSB2, PRDX4, EMX2, BAALC, PSMC3, CRABP2, SKP2, FGL2, ABHD2, ENDOD1, OLFML3, PTDSS1,
HSPA8, SCD, GDI2, NETO2, GNPTAB, GPNMB, RAB3B, FAM20B, CD200, IGFBP5, IGFBP6, CDC50B, C6orf62, ATP1B3, IPO7, DAB2, SLC39A6, MAN1A1, SEMA6A, EBP, EYA2, INHBA, EIF5A, TPD52L1, MDK,
FKBP1A, COL15A1, PBK, CLCA4, SLC25A5, GLUD2, CDK1, RCN2, STMN1, NT5DC2, RIDA, IDH1, PGAM1, TUBB, CXADR, TFDP1, EIF2S3, LIPA, YWHAE, PLA2G12A, NMU, CCNE2, MME, TGFBR3, B3GNT1,
ENO1, YWHAB, EID1, TMSB15A, DSP, HPGD, ADIRF, RALGDS, GLUL, CAV1, TMEM230, SELENOP, CTSZ, ITGA6, GJA1, AGPAT5, SPON1, MAT2A, METTL9, SDC2, TSPAN13, IMPDH2, HSPA1A, CALU, GLUD1,
INSIG1, BLCAP, CA2, DPYSL2, LMO2, MYO1D, MXRA7, FHL1, PLA2G2A, AQP1, AUTS2, PSAT1, STIP1, CCNA2, UCHL1, HLA-F, MPPED2, TCF4, CXCL12, LAPTM4B, HSP90AB1, KHDRBS3
